Gene set: CPC004 HCC515 24H-nocodazole-10.0
Species: Homo sapiens
Database: Enrichr library LINCS L1000 Chem Pert
Set type: genes differentially expressed after treatment with a drug or compound
Resource: https://clue.io/

Up-regulated or higher (54):
ACAA2, ADCYAP1, AFM, ANKRD27, AP1M2, ASIC2, ASMT, BAZ2A, CACNG4, CACNG5, CAPZA2, CCL18, CD47, CDC14B, CDK17, CIB2, COPZ1, DNAJC22, DPM2, DYRK1B, EIF2B3, ENOPH1, ENPP1, EPS8L1, FN1,
GFI1B, GNB5, GPR135, HLA-DRA, HROB, HTR2C, INF2, ITGB5, KCNQ1, LAMP5, MTERF3, NOP14-AS1, NQO2, OXCT1, OXSM, PAIP1, PLXDC1, PPIL2, PPP1R14B, RAP1GAP, RFX1, RPN1, SH3BP5, SOD2, SPINK2,
ST6GAL1, STUM, TFDP1, ZNF443

Down-regulated or lower (66):
CALY GLRX FNDC4 IL27RA ADCK2 NR0B1 GGA2 ANAPC5 ABAT AP3S2 PSMA7 ATXN10 AKR1C1 DOP1A L1CAM NOX4 NPR2 L1TD1 EPB41L1 TDRD3 TRAM2 ELK4 CDCP1 PVR APRT
NRIP3 ALDH3A2 PATJ GAPVD1 PYY PPFIBP2 ADAMTS7 PMAIP1 PPIA DPYSL4 NOLC1 BRD3OS FOLH1 ANO10 TBKBP1 TACC2 CASKIN2 TMEM97 FZD2 PTPN21 POU5F1P4 FUBP1 PHC1 AKTIP IL22RA1
CALU EHD1 BEX4 ADCY2 PRKCI AKAP13 CASP1 AMOT ACRV1 NAV2 TAF1D DSP NRIP2 CAPRIN1 RRN3 AOX1
